Organism: Homo sapiens
Source: Enrichr library Sciplex Drug Perturbation Signatures 2025
Set type: genes differentially expressed after treatment with a drug or compound
Resource: https://jaspar.elixir.no/

Up-regulated or higher (498):
AAAS, AAK1, ABAT, ABR, ABTB2, ACADVL, ACSF2, ACSL3, ACTR2, ADARB1, ADCY5, ADCY9, ADGRG6, AFF1, AFF4, AGAP1, AGR2, AHI1, AHNAK, ALDH1A2, ALDH3A2, AMMECR1, ANK3, ANKRD26, ANKRD36,
ANP32A, APLP2, APOLD1, APP, APPBP2, ARFGEF2, ARFGEF3, ARFIP1, ARHGAP12, ARHGAP44, ARHGEF10L, ARPC2, ASF1B, ASPH, ASPM, ATP13A3, ATP2A3, ATP2B4, ATP8B1, ATP9A, ATRAID, ATXN2, ATXN7L1, BABAM2, BAG1,
BAMBI, BASP1, BAZ2A, BAZ2B, BBX, BCAS1, BCAS3, BCAS4, BLVRB, BRI3BP, C1QTNF6, CA12, CALM1, CALR, CANT1, CANX, CAPN8, CAPNS1, CARMIL1, CBX5, CCAR1, CCDC18, CCNA2, CCNB1, CD276,
CD47, CD55, CD81, CDC14A, CDC27, CDC42BPA, CDK5RAP2, CDYL2, CEACAM6, CELSR2, CEMIP2, CENPF, CENPP, CEP128, CEP350, CERS6, CERT1, CFAP97D1, CHKA, CHPF, CITED4, CLDN3, CLDN7, CLSTN2, CLU,
CMYA5, CNNM2, COBL, COG5, COX6C, CPT1A, CRK, CRYBG1, CST3, CTBP2, CTDSPL2, CTSA, CTSD, CUX1, CYB561, CYB5B, CYP1B1, CYTH3, DAG1, DCAF7, DENND5B, DEPDC5, DHCR7, DIAPH1, DLG5,
DLGAP5, DMD, DMWD, DNAJC10, DNAJC3, DNAJC5, DNMBP, DOP1B, DPM1, DSCAM, DST, DTNB, DUSP16, EEIG2, EFNA5, EIF2AK2, EIF2AK3, ELAPOR1, ELOVL5, ELOVL6, ELP2, ENPP1, ENSA, EPB41L1, EPB41L5,
EPHA4, ERC2, ERMP1, EVL, EXT1, EXT2, FAM168A, FAM174B, FAM241A, FARP1, FAXDC2, FBH1, FBXO42, FGFR2, FHIT, FLNA, FOXP1, FRMD4A, FUT8, FXYD3, GAB2, GALNT1, GDF15, GFPT1, GINM1,
GLG1, GNA12, GNPTAB, GREB1, GRINA, GSK3B, GULP1, H1-10, H3-3B, HADHB, HECTD1, HERC1, HERC2, HERC4, HIPK1, HIPK2, HLA-A, HNRNPA2B1, HS6ST1, HSCB, HSP90AA1, HSP90B1, HUWE1, IDH1, IER3,
IGF1R, IL6ST, INF2, INSIG1, INSR, INVS, IRF2BP2, ITFG1, ITGA2, ITGB5, JAK2, JARID2, JMJD1C, KANK1, KCNK6, KDM2A, KIAA0319L, KIAA0586, KIAA1549, KIF5B, KNL1, KPNA2, KRT8, KTN1, LAMA4,
LAMP2, LARP4B, LGALS3, LNPEP, LNX2, LONRF2, LPCAT3, LPP, LRP1B, LRP5, LRPAP1, LTBP1, LY6E, LYPD6, MACC1, MACF1, MACROD2, MAN2A1, MAPKAP1, MAST4, MBNL1, MCCC1, MCCC2, MED12L, MED13,
MED13L, MIDN, MKI67, MLEC, MLPH, MORF4L2, MPHOSPH9, MROH1, MSI2, MTRFR, MYCBP2, MYL12B, MYO16, MYO5B, MYO5C, MYO6, MYOF, NAV1, NAV2, NAV3, NCAM2, NCKAP1, NCOR1, NEK8, NEO1,
NFAT5, NIPBL, NIPSNAP2, NMD3, NOCT, NOS1AP, NPEPPS, NPTN, NQO1, NR3C1, NRP1, NSD2, NT5C2, NUCB2, NUMA1, OGDH, OSBPL10, PANK3, PAPSS2, PBX1, PCED1B, PCYOX1, PDCD4, PDE8A, PDIA4,
PDLIM5, PDZRN3, PEDS1, PGCKA1, PHACTR2, PHTF1, PI4KA, PIK3C2A, PITPNA, PKIB, PKNOX1, PLCB1, PLEKHA5, PODXL, POLR2A, PPL, PPM1E, PPM1L, PPP1R12A, PPP2R2A, PRAG1, PREX1, PRIM2, PRKAR1A, PRKCA,
PRKD2, PRPF38B, PRR11, PRSS23, PSD3, PSMC2, PSMD1, PSME4, PTK2, PTPRA, PTPRE, PTPRJ, RAB10, RAB1A, RAB3GAP1, RAB7A, RAD23B, RAD51B, RAD9A, RALGAPB, RASEF, RBM47, RBPMS, RCAN2, RDH11,
RDX, REEP3, REEP5, REPS1, RERG, RFWD3, RHBDD2, RHOBTB3, RIMS2, RNASE12, RNF169, RNF38, RNF43, RNFT2, ROBO1, RPL37, RPS6KA3, RRM1, RTN3, RTTN, RUNX1, RUNX2, SAMD12, SART3, SBF2,
SBNO1, SCAMP2, SCD, SCFD1, SEC11A, SEC23A, SEC24D, SEC61A1, SELENOS, SEMA5A, SENP2, SENP5, SEPTIN9, SERINC3, SETD5, SFTPA2, SFXN1, SFXN5, SGCG, SGPP1, SH3BP5, SHC4, SHROOM3, SIAH2, SIPA1L1,
SLC12A2, SLC25A24, SLC25A37, SLC26A2, SLC33A1, SLC37A1, SLC38A2, SLC38A9, SLC39A6, SLC7A2, SLC7A5, SLCO3A1, SMC3, SMC4, SMG1, SND1, SNX14, SORT1, SPAG9, SPATS2, SPTBN1, SPTLC2, SPTSSB, SRBD1, SRPK1,
SRRM2, SSR2, ST3GAL1, ST8SIA6, STARD13, STC1, STC2, STK24, SVIL, SYNE2, SYNPO2, SYTL2, TAOK1, TAX1BP1, TBC1D31, TBCD, TBL1X, TBX2, TDRD7, TENT2, TENT5A, TFF1, THSD4, TIAM1, TM7SF3,
TMBIM6, TMPRSS4, TMTC2, TMTC3, TNRC18, TOB1, TOP2A, TPX2, TRAM1, TRAPPC9, TRIM33, TRIM37, TRIP11, TSPAN15, TTC28, TTLL10, TUBD1, UBE2I, UBE2K, UBN2, UBR3, UBR5, UGCG, UGDH, USP37,
UST, VEZF1, VEZT, VPS13A, VPS13B, VPS13C, VPS13D, WAC, WDR37, WIPF1, WWOX, XBP1, XIAP, XRCC5, XRN1, ZKSCAN1, ZMYM2, ZNF106, ZNF292, ZNF516, ZNF800, ZRANB3, ZXDC

Down-regulated or lower (499):
FAF1, TANK, LSM14A, PAN3, TPM4, TMEM64, ADRM1, RIPOR3, TYK2, CTNNA1, HDGFL3, FKBP3, IDH2, GNGT1, BCL9L, SLC35F5, PPP6R2, CSDE1, PTPN1, DIP2B, SERINC5, SERPINA3, CD63, SYNGAP1, MALRD1,
RPLP1, HNRNPU, TFG, SCD5, ELOF1, CCSER1, PTPRF, PABPC1, NUDC, CAND1, PBX3, NDUFAF6, MYH9, RPS9, SYTL5, CNKSR3, AK1, GTF2I, NHS, CCND1, KRT18, NUP205, NRIP1, CHURC1, ATAD2B,
E2F3, SCARB1, TPM3, GRAMD1A, PDXK, EIF4B, ABHD2, EPS15L1, CREBBP, PAWR, AUTS2, ADCY1, AIF1L, SFXN2, RPL32, EMP2, MAP3K2, UQCRH, NOTCH2, SNRPD2, PPIF, RPS2, SEMA3C, TSC22D1, NHERF1,
RPL38, GSPT1, RPS14, TINCR, FANCA, RARA, ANKRD13C, RPSA, BMP7, PDS5A, NECTIN2, ULK4, TASP1, DLC1, ENO1, GFRA1, MYO1E, MB21D2, RPS5, NDUFS6, GATA3, RASAL2, OLA1, ADGRV1, OSBPL1A,
RACK1, RPL13A, SLC4A7, SLC12A9, CSTPP1, INTS2, ARHGAP24, RPL12, TCF7L2, NEBL, FREM2, PIK3CB, MAP2K1, SRGAP1, DSPP, NAP1L1, ATIC, APRT, VAV2, NGLY1, ANKRD11, SEC31A, HIP1, NPDC1, LETMD1,
HSPB1, TMCC1, ESYT1, PPP6R3, CAMK1D, ELOVL2, UBE4B, DGKH, GAPDH, PPP2R5E, ADAMTS19, CA4, ATP5F1E, EPC2, SPTBN2, ATP1A4, DCTPP1, SPOPL, RNF24, PRICKLE2, DDAH1, UBE2E2, RNF13, MAZ, ULK1,
PWWP2A, SMURF1, ENOSF1, NUDT5, CELSR1, RPL23A, CSE1L, SMG6, USP6NL, ZNF217, UBL3, RAPGEF1, APBB2, ASXL2, DDHD1, GNA14, RPS12, KHSRP, AKAP13, SNX6, SLC1A5, RBM15, SULF2, RPS21, TMEM164,
COPE, NUP98, SPG7, COA1, TMEM150C, RPL18, RCOR1, TRIM44, SYT12, TRAPPC8, FCHSD2, TP53, FAU, SMIM44, ADIPOR2, RPL30, LARP1, STRN3, RPS6, PPFIA1, PARD6B, DDX56, EPHA7, VMP1, PTPRK,
ZBTB4, PHPT1, HIF1A, CADM1, PARD3, TGFB2, GRHL2, ABCA12, PRKDC, NKAIN1, FLNB, ITPRID2, HS3ST3A1, SCUBE2, HECTD4, SATB2, G3BP2, PITPNC1, SNTB2, VAV3, PUM1, MLXIP, LARP4, SHROOM2, ZMYND8,
RPL37A, LLGL2, EIF2A, PRKX, SOS2, CYRIB, RSRC1, DIDO1, PTMA, SMAD3, TCF12, THBS1, ADAR, CPA6, SNX5, PTDSS1, RMND5B, GALNTL6, RPLP2, FGF12, HACD2, ARMC9, RPS24, GPRC5A, DAAM1,
CHD9, PCDH7, GMDS, NCOA3, SKIL, EIF3J, RPL10A, CMBL, DNM2, ACTN4, SASH1, RPS11, RAB31, N4BP3, TET2, SLC25A25, MTHFD1L, MGRN1, PPM1D, SLC25A2, DOCK4, KRT80, XRN2, ROCK2, MAGED2,
ITGB6, DCDC2, PTMS, GATAD2B, IQCB1, STAT1, SLC24A3, GREB1L, LRP8, NPAS3, SIDT1, PPIB, PTBP1, PXMP2, USP14, SYNCRIP, SENP6, TPT1, DAPK3, PACS1, VPS72, AKAP1, SACK1B, TSC22D2, COMMD10,
RAB2A, YWHAE, TBC1D5, PCSK6, PUM2, LRIG1, RASGRP1, MACROD1, NRCAM, EZR, RPN2, UBB, RAB14, KDM5B, PRKCE, CLIC4, TNRC6A, EIF2S1, SMURF2, RALY, SDK1, PFN1, PPA2, TCERG1, NPM1,
HDAC8, BCL2L1, NCKAP5, NRBP1, CHD4, ZNRF1, TANC2, RABGAP1L, CLASP1, CAPZB, NFATC3, BAZ1A, DOCK1, PLEC, UIMC1, ATP2B1, ZC3H18, ZNF609, UBC, TFAP2C, KIAA1671, PTBP2, RHOD, SERBP1, RPS19,
BRIP1, DNAJC22, RPL28, COL4A5, PRPF3, MUC16, GNB1, FBXL18, RREB1, XYLT1, MYB, EVPL, FZR1, HDGF, HLTF, VSIG10, MAP4, EPHA6, RPL35, SPIDR, TACC1, TRIM28, PARN, WWC2, NINJ1,
PRKAR2A, MAGI3, BPTF, TOM1L2, PERP, RPS3, ESR1, PTGES3, PRPF6, RPS28, GIPC1, ARSG, HCFC1, AFDN, TRERF1, CHLSN, BIRC6, RPS8, INPP4B, MBD4, IGFBP5, RPL8, ZBTB7A, RPS4X, RPS17,
ETF1, WDR43, RAB25, NME1, PIEZO1, LDLRAD4, CTNND2, GPC6, UBA52, LRCH1, RERE, SIL1, KMT5B, CLSTN1, LARGE1, RPS25, KRT19, EYA2, UBR2, RNF216, RPS16, CXXC5, AHCYL2, DPP3, COX8A,
ATXN3, PKN2, ASH1L, RPS27L, CMIP, RB1CC1, SNX29, DNAJC7, MRTFA, TMEM65, BICD1, PTRH2, RPS18, RHPN2, NBPF19, POC1B, ARL15, GPHN, NACC1, SIPA1L3, MAPKAPK2, WDR62, YWHAB, TRIO, PPM1G,
PPDPF, TOP1, KPNA6, LMX1B, LATS2, CD151, MRPS34, TPD52, ARID2, ODF2, BTBD7, PSMB5, B4GALT1, NRG3, RBM3, HS6ST3, DSTN, CDPF1, PHAX, AGO2, GALNT6, XKR6, NCBP1, WEE1, CACNA1C,
RPL7L1, PFDN4, PLXDC2, KCNK1, G3BP1, ASCC3, NR2F2, XPR1, EZH2, CA2, LOC112694756, YWHAZ, TTC19, BMPR2, S100A10, MGA, CACNG4, AMZ1, LPCAT1, RSL24D1, USP32, LMBR1, PMEPA1, ZNF124

Gene list: MCF7 TIE2 KINASE INHIBITOR 10UM 24H
